# LJP007 A549 24H-tyrphostin-AG-1478-0.37

Organism: Homo sapiens
Source: Enrichr library LINCS L1000 Chem Pert
Set type: genes differentially expressed after treatment with a drug or compound
Resource: https://clue.io/

Up-regulated or higher (6):
- CLU (clusterin)
- DSP (desmoplakin)
- HMGCS1 (3-hydroxy-3-methylglutaryl-CoA synthase 1)
- PDGFC (platelet derived growth factor C)
- TARP (TCR gamma alternate reading frame protein)
- TNS3 (tensin 3)

Down-regulated or lower (3):
CD44, PITPNC1, SLC7A11
